# nasopharynx carcinoma DOID-9261 human GSE12452 sample 774

Organism: Homo sapiens
Source: Enrichr library Disease Perturbations from GEO
Set type: genes differentially expressed in disease samples or models against controls
Resource: http://www.ncbi.nlm.nih.gov/geo/

Up-regulated or higher (225):
ABCA3, ADA, ADAM1A, ADAM23, ANGPT2, ANKRD22, ANKRD33B, ANLN, ASB9, ATAD2, ATP8B4, B3GALT2, B4GALT6, BBOX1, BEX3, BMP2, BOD1, BRIX1, BST2, C6orf141, CACNA2D1, CCL2, CCL8, CD200, CDC6,
CDK4, CENPH, CENPU, CEP192, CEP55, CHI3L1, CHN1, CLTRN, CNTNAP2, COL15A1, COL22A1, COL3A1, COL4A1, COL4A2, COL4A5, COL5A2, CROT, CRYZ, CSAG3, CTPS1, CXCL10, CXCL11, CXCL3, CXCL9, CYP4Z1,
DAPL1, DCPH1, DDX60, DEPDC1B, DEPDC7, DHRS2, DLEU2, DNA2, DSG2, DTL, DUXAP10, EGFL6, EHBP1, EIF1AY, EPB41L3, EPCAM, ERO1B, EXT1, FHOD3, FJX1, FLJ45482, FN1, FNBP1L, FZD7, GALNT11,
GBP5, GC, GHR, GINS1, GLCE, GMNN, GNLY, GORAB, GPNMB, GRB14, GREM1, GZMA, GZMB, GZMH, HCAR3, HELLS, HOXC6, HS3ST4, HS6ST2, HSPA4L, ICAM4, IDH1, IFI44, IFI44L, IFIT1,
IFIT3, IFNG, IL15, INHBA, INTS13, KIF11, KIF14, KIF15, KIF23, KIT, KLRC1, KNTC1, LAMB1, LAPTM4B, LGALS1, LHX2, LINC00622, LINC01619, LOC100505946, LOC100507455, LOC157503, LOC389831, LOC389834, LRIG3, LSM5,
MAD2L1, MAP7D2, MASTL, MCM2, MICU3, MINPP1, MMP1, MMP12, MMP3, MTERF3, MUC19, MYBPC1, NDC80, NEDD1, NEDD4, NEMP1, NFE2L3, NLRP7, NME1, NUAK1, NUF2, NUP107, OIP5, OR7D2, OVOS2P,
PANK1, PAPSS2, PARPBP, PBK, PCNA, PCOLCE2, PDGFRL, PGAP1, PHACTR3, PHF14, PLA2G4A, PLA2G7, PMAIP1, PNPT1, PODXL, PRKAR2B, PRMT3, PRR5-ARHGAP8, PSPH, PSTPIP2, PTGS2, PTPRR, PUS7, RAD51AP1, RAI14,
RBBP8, RCN1, RCN2, RPS4Y1, RSAD2, RYR3, SACS, SCNN1G, SLC25A32, SORD, SPARC, STAR, SYNPO2, TCEAL9, TCIM, TIGAR, TM7SF3, TMA16, TMEM14A, TMEM200A, TNFAIP3, TNFAIP6, TNFSF15, TNFSF4, TUSC3,
TWSG1, TXLNGY, UBE2E3, UGT2B4, UHRF1, USP18, USP31, USP9Y, VASH2, VCAM1, VRK2, WDR3, WDR47, WNT5A, XG, XKR4, ZDBF2, ZIC2, ZNF112, ZNF260, ZNF286B, ZNF367, ZNF84, ZNRF3, ZWINT

Down-regulated or lower (375):
AADAC ABCB1 ADGB ADGRF1 ADGRG2 ADH1C ADH7 ADIRF AGBL2 AGR2 AGR3 AHNAK2 AKAP14 AKR1C3 ALDH1A1 ALDH1A3 ALDH3A1 AMOTL2 AMY1A ANKRD35 ANXA1 ANXA3 ANXA9 APOBEC3A AQP3
ARHGEF34P ARMC3 ASS1 ATP12A B3GNT7 BANK1 BASP1 BPIFB1 BTK C11orf52 C11orf97 C16orf54 C19orf33 C1orf116 C1orf87 C7orf57 CALML5 CAPN14 CAPS CAPSL CATSPERD CCDC17 CCDC190 CCDC74B CCDC78
CCDC80 CCDC81 CCN2 CCR6 CD19 CD1C CD1D CD52 CD55 CD72 CDC20B CDHR3 CEACAM5 CEACAM6 CES1 CFAP126 CFAP184 CFAP206 CFAP210 CFAP263 CFAP276 CFAP299 CFAP300 CFAP45 CFAP52
CFAP53 CFAP90 CFAP95 CH25H CHL1 CHST6 CHST9 CIB1 CIMAP3 CIMIP1 CKB CKMT1A CLCA4 CLDN10 CLDN23 CLDN3 CLDN7 CLIC3 CLIC6 CLLU1 CLMN CLU CNFN CORO1A COXFA4L3
CP CR2 CRCT1 CRIP1 CRNN CRYM CTSV CXCL1 CXCL17 CXXC5 CYP4B1 CYP4X1 DAW1 DHCR24 DHRS9 DMKN DNAAF6 DNAH12 DNAH5 DNAH9 DNAI7 DNALI1 DNER DRC1 DRC10
DRC12 DUOX2 DYDC2 DYNLRB2 DYNLT5 EBF1 ECRG4 EFHB ELF3 ELL3 ENKUR ENPP2 ENPP4 EP300-AS1 EPS8 ERICH3 EVA1C F3 FAM216B FAM221A FAM3B FAM3D FAM81B FANK1 FBXO15
FCRL1 FCRL4 FCRLA FDCSP FHL2 FKBP1B GABRP GALNT12 GAPT GBP6 GCNT3 GDPD3 GMDS GNE GON7 GPD1L GPR18 GPRC5A GRAMD1C GSKIP GSTA1 GSTA3 GULP1 H19 H2AC19
H2BC21 HOATZ HS3ST6 IFFO2 IL18 IL33 INAVA IQUB IRAG2 KCNE1 KCNRG KIF21A KRT13 KRT14 KRT23 KRT24 KRT4 KRT6A KRT6B KRT6C KRT80 KRTDAP LCN2 LINC00926 LINC01215
LIPH LMO2 LOC100506582 LOC100506777 LOC101927416 LOC439911 LRP11 LRRC10B LRRC34 LRRC46 LTF LXN LY6D MAL MALL MANSC1 MDH1B MEF2C MEIS2 MEIS3P1 METRNL MGLL MLPH MORN5 MS4A1
MS4A8 MSLN MSMB MUC1 MUC13 MUC15 MUC16 MUC20 MUC4 NAPSB NBEA NCF1 NCF1C NME5 NMU NQO1 NR4A2 NUCB2 ODAD1 ODAD4 OSCP1 OXTR P2RX5 PACRG PCSK5
PDZK1IP1 PGCKA1 PI3 PIERCE1 PIGR PLAC8 PLEKHS1 PLS1 PPL PROM1 PRR15 PRSS23 PSCA PSENEN RAB38 RALGPS2 RBM24 RGS13 RHCG RHPN2 RIPOR2 RNASE4 ROPN1L RPTN RRAD
RSPH1 RSPH10B RSPH4A RSPH9 RUBCNL S100A12 S100A2 S100A8 S100A9 S100P SAA2 SAA4 SAXO2 SCEL SCGB1A1 SCGB2A1 SCRN1 SCUBE2 SDCBP2 SDR16C5 SERPINB1 SERPINB11 SERPINB2 SERPINB3 SERPINB7
SGMS2 SH3BGRL2 SLC16A9 SLC22A16 SLC22A4 SLC26A9 SLC27A2 SLC27A6 SLC2A10 SLC6A14 SLPI SMIM22 SMIM5 SNTN SPA17 SPAG6 SPATA17 SPATA18 SPIN4 SPINK5 SPINK7 SPMIP6 SPRR1A SPRR1B SPRR2B
SPRR3 SRD5A3 ST6GALNAC1 STAP1 STATH STOML3 SYBU SYTL2 TCL1A TEKT1 TEKT2 TIPE1 TJP3 TMBIM1 TMC5 TMEM125 TMEM154 TMEM190 TMEM231 TMEM232 TMEM45B TMPRSS11B TMPRSS11D TMPRSS4 TP53INP2
TPPP3 TSGA10 TSPAN1 TSPAN8 TSTD1 TTC29 TTC9 TUBA1A TUBB3 TUBB4B UPK1B VILL VPREB3 VPS37B VSIG2 VWA5A WFDC21P XIST ZBBX ZG16B ZMYND10 ZMYND12 ZNF165 ZNF185 ZNF750

Study: GSE12452
